AD-30-TH52_10uM
Homo sapiens, Harmonizome dataset NIBR DRUG-seq U2OS MoA Box Gene Expression Profiles

Dose=10uM, 5-[2-Methoxy-5-(4-pyridinyl)phenyl]-2,1,3-benzoxadiazole, Phosphodiesterase PDE4D Inhibitors;TNF-alpha Production Inhibitors targeting PDE4D (Novartis, 18476105)

Link: https://pubchem.ncbi.nlm.nih.gov/compound/18476105
Set type: drug perturbation
Association: gene-drug perturbation associations by differential expression of gene following drug perturbation
Measurement: gene expression by RNA-seq

Increased expression (14):
- PPDPF (pancreatic progenitor cell differentiation and proliferation factor)
- COX8A (cytochrome c oxidase subunit 8A)
- RPL36 (ribosomal protein L36)
- RPL18 (ribosomal protein L18)
- COX6B1 (cytochrome c oxidase subunit 6B1)
- APRT (adenine phosphoribosyltransferase)
- RPS26 (ribosomal protein S26)
- RPS19 (ribosomal protein S19)
- LSM7 (LSM7 homolog, U6 small nuclear RNA and mRNA degradation associated)
- RHOG (ras homolog family member G)
- UBB (ubiquitin B)
- NT5C (5', 3'-nucleotidase, cytosolic)
- RPL18A (ribosomal protein L18a)
- RPS27 (ribosomal protein S27)

Decreased expression (4):
MCM3, NFKBIA, MAGEB2, LRRC37B
